Set: LJP006 HCC515 24H-WZ-4-145-1.11
Species: Homo sapiens
Database: Enrichr library LINCS L1000 Chem Pert
Set type: genes differentially expressed after treatment with a drug or compound
Resource: https://clue.io/

Up-regulated or higher (89):
- TOX3 (TOX high mobility group box family member 3)
- PTPN6 (protein tyrosine phosphatase non-receptor type 6)
- FGB (fibrinogen beta chain)
- HMOX1 (heme oxygenase 1)
- CDK19 (cyclin dependent kinase 19)
- ANXA9 (annexin A9)
- KAT6B (lysine acetyltransferase 6B)
- PLEKHA5 (pleckstrin homology domain containing A5)
- LGALS3 (galectin 3)
- IGL (immunoglobulin lambda locus)
- XBP1 (X-box binding protein 1)
- PYCARD (PYD and CARD domain containing)
- MYL9 (myosin light chain 9)
- KLHL24 (kelch like family member 24)
- TOM1L1 (target of myb1 like 1 membrane trafficking protein)
- IFIT1 (interferon induced protein with tetratricopeptide repeats 1)
- HPGD (15-hydroxyprostaglandin dehydrogenase)
- NEU1 (neuraminidase 1)
- CAT (catalase)
- IGKV1-5 (immunoglobulin kappa variable 1-5)
- SCNN1A (sodium channel epithelial 1 subunit alpha)
- PBXIP1 (PBX homeobox interacting protein 1)
- F13A1 (coagulation factor XIII A chain)
- TFPI2 (tissue factor pathway inhibitor 2)
- CYP4B1 (cytochrome P450 family 4 subfamily B member 1)
- ZSCAN31 (zinc finger and SCAN domain containing 31)
- RHOBTB1 (Rho related BTB domain containing 1)
- STAB1 (stabilin 1)
- NFE2L1 (NFE2 like bZIP transcription factor 1)
- CTSA (cathepsin A)
- RIPOR2 (RHO family interacting cell polarization regulator 2)
- ST3GAL5 (ST3 beta-galactoside alpha-2,3-sialyltransferase 5)
- LAMP2 (lysosome associated membrane protein 2)
- ZNF91 (zinc finger protein 91)
- SGCE (sarcoglycan epsilon)
- AIF1 (allograft inflammatory factor 1)
- FGA (fibrinogen alpha chain)
- QPRT (quinolinate phosphoribosyltransferase)
- AAMDC (adipogenesis associated Mth938 domain containing)
- MAPK1IP1L (mitogen-activated protein kinase 1 interacting protein 1 like)
- MEIS1 (Meis homeobox 1)
- UCP2 (uncoupling protein 2)
- HNMT (histamine N-methyltransferase)
- RARRES2 (retinoic acid receptor responder 2)
- XIST (X inactive specific transcript)
- RPL31 (ribosomal protein L31)
- SALL2 (spalt like transcription factor 2)
- CRABP1 (cellular retinoic acid binding protein 1)
- ATP9A (ATPase phospholipid transporting 9A)
- ISG15 (ISG15 ubiquitin like modifier)
- FDFT1 (farnesyl-diphosphate farnesyltransferase 1)
- PEG3 (paternally expressed 3)
- P2RX4 (purinergic receptor P2X 4)
- SEL1L3 (SEL1L family member 3)
- SULT1A1 (sulfotransferase family 1A member 1)
- VDAC1 (voltage dependent anion channel 1)
- ASAH1 (N-acylsphingosine amidohydrolase 1)
- EPHX1 (epoxide hydrolase 1)
- CLNS1A (chloride nucleotide-sensitive channel 1A)
- HSPA1A (heat shock protein family A (Hsp70) member 1A)
- MUC1 (mucin 1, cell surface associated)
- MTSS1 (MTSS I-BAR domain containing 1)
- NUPR1 (nuclear protein 1, transcriptional regulator)
- NPC1 (NPC intracellular cholesterol transporter 1)
- PDGFD (platelet derived growth factor D)
- FOLR1 (folate receptor alpha)
- CFB (complement factor B)
- FGG (fibrinogen gamma chain)
- SMPDL3A (sphingomyelin phosphodiesterase acid like 3A)
- TPD52L1 (TPD52 like 1)
- GRN (granulin precursor)
- TARP (TCR gamma alternate reading frame protein)
- PLEKHB1 (pleckstrin homology domain containing B1)
- OLFML3 (olfactomedin like 3)
- SERPINF1 (serpin family F member 1)
- ROBO1 (roundabout guidance receptor 1)
- ARMCX1 (armadillo repeat containing X-linked 1)
- TPP1 (tripeptidyl peptidase 1)
- IFITM1 (interferon induced transmembrane protein 1)
- IGKC (immunoglobulin kappa constant)
- DDX17 (DEAD-box helicase 17)
- CTSB (cathepsin B)
- UGDH (UDP-glucose 6-dehydrogenase)
- GNPDA1 (glucosamine-6-phosphate deaminase 1)
- MAGED2 (MAGE family member D2)
- SCPEP1 (serine carboxypeptidase 1)
- CAPN1 (calpain 1)
- OXA1L (OXA1L mitochondrial inner membrane insertase)
- IRF7 (interferon regulatory factor 7)

Down-regulated or lower (113):
ACSL1, ALDH1A3, ANP32E, ASF1B, ASPM, AURKB, BIRC5, BUB1, BUB1B, CAVIN1, CCNA2, CCNB2, CCND1, CCNE2, CCNF, CCP110, CDC25A, CDC6, CDK1, CDT1, CENPA, CENPE, CENPN, CENPU, CEP55,
CKS1B, CXCL1, DDX3Y, DKK1, DLGAP5, DNAJC9, DTL, EIF4E, ESPL1, EXO1, EZH2, FABP4, FABP5, FANCI, FEN1, FGFR3, FHL1, FOSL1, GAL, GINS1, GINS2, GNAQ, GPER1, GTSE1, HBE1,
HJURP, IER3, IGFBP3, IGFBP5, ITGA6, JUN, KIF14, KIF18B, KIF23, KLF4, LIG1, LMNB1, LOXL2, MAD2L1, MAGEB2, MAL, MALL, MCM10, MCM4, MCM5, MKI67, MTERF3, MYBL2, NCAPG, NCAPG2,
NCAPH, NDC80, NEIL3, NTRK2, PBK, PFKP, PHLDA2, PMP22, POLE2, PRC1, PRIM1, PSPH, RACGAP1, RAD51, RFC2, RFC3, RFC4, RFC5, RRM2, SACS, SERPINE2, SPARCL1, SUV39H1, TACC3, TDP1,
TIAM1, TIPIN, TK1, TMPO, TNC, TOP2A, TUBB2A, UAP1, UBR7, USP1, VRK1, YKT6, ZWINT
